# Stavudine-1400 mg/kg in Water-Rat-Heart-3d

Organism: Rattus norvegicus
Source: Enrichr library DrugMatrix
Set type: genes differentially expressed in rat or human cells and tissues after a compound
Resource: https://ntp.niehs.nih.gov/drugmatrix/

Up-regulated or higher (311):
Lamp1 Adprhl1 S100a9 Adamtsl4 Urod Atp1b1 Hspb8 Faap24 Usp14 Mypn Prps1 Use1 Ccdc80 Mxd4 Rheb Rpl10a Copb2 Cnn1 Ltap1 Myo9b Atp5mc2 C1qc Cisd1 Lmcd1 Mpc1
Stat3 Tnfsf12 Cidea Stx4 Tp53i13 Hspb6 Emc10 Pfkm Nploc4 Emc3 Ackr3 Pklr Cpt1b Ppp1r12c Tsc22d3 Stt3b Mfn2 Eif2s1 Arl6ip5 Ptgis Acox1 Aoc3 Pgam1 Mgp Uba2
Rbm10 Mlip Akr1a1 Tarbp2 Tpt1 Sesn1 Fam107a Pdk4 Pecam1 Rab11a Lgals3 Nfe2l2 Ak3 Thbs4 Rps6 Cox7b Plpp3 Pdp1 Nek7 Rps15 Ahdc1 Hspa8 Dcxr Echs1 Fkbp5
Myh11 Clu Dnaja2 Gdi2 Psmc5 Penk Snx33 C1qb Folr1 Srsf11 Psma1 Exosc4 Bpnt1 Pdia3 Lyve1 Dab2ip Plat Cyb561 Ctnnal1 Eif4g2 Rpl23 Cd63 Sod2 Slc4a4 Tmem14c
Ivns1abp Ccn3 Swi5 Plk2 Tor1aip1 Eif4ebp1 Dlat Acads Pccb Ddx6 Ttn Cops4 Nr1d2 Tcp11l2 Gda Baiap2 Ldha LOC100125365 P4hb Mlycd G3bp2 Zfp36l2 Psme4 Tspan12 Acta1
Cpd Ccl5 Cdv3l1 Plpbp Tspan3 Amfr Mat2b Fitm1 Tmed2 C1qbp Nudt4 Atp5f1c Arf4 Gbe1 Usp2 Abi3bp Ivd Nedd4 Calm2 Jade1 Pgm5 Acadm Slc30a9 Ifngr1 Gspt1
Glul Gadd45a Pdk1 Slc16a1 Ltbp4 Tfam Kat2b Selenow Atp5pb Dgat2 Dars1 Hipk1 Fth1 Pgk1 Anxa5 Slain2 Rps8 Rack1 Acy1 Rpl39 Rpl10 Plaat3 Tnni3k Ube2j2 Hspb7
Acsl1 Slc6a8 Ramp2 Klc1 Rbis Hspa5 Plcd1 Tcp1 Ptpn11 Ube2b Zbtb7a Rbm39 Lamb2 Ppp1cb Flna Psmd2 Psma5 Fgl2 Bag3 Cavin1 Mrpl17 Rnh1 Hmga2 LOC100910558 Tagln
Vdac2 Itga8 Tubb4b Larp4b Mtus1 Ldhal1 Ibsp Tyrobp Ppp2ca Pde2a Samm50 Kank1 Hnrnpk Rab11fip5 Rapgef5 Sf3b2 Txnip Canx Pola2 Efr3a Tmem65 Dhrs7c Hectd1 Palm2akap2 Hspe1
Sparc Fzd5 Srsf5 Lrg1 Hmox1 Sln Gfm1 Itgb1 Dcn Srrm2 Pmpca Psmc1 Rac1 Tle5 Rpsa Clk4 Cdadc1 Raly Phldb1 Gpihbp1 Ubqln4 Phlda3 Mylk3 P4ha2 Hspa4
Psma6 Rps17 Calm3 Slc25a20 Ankmy2 Pdlim3 Bhlhe41 Terf2ip Sptbn1 Slc3a2 Slc25a3 Slc2a4 Tsc22d1 Napa Ckm Fam76a Sdcbp Nudt21 Mccc1 Hnrnpa1 Acaa2 Sulf2 Gfpt2 Fitm2 Slc25a4
Acadl Ece1 Dstn Anxa1 Fhl1 Pnpla2 Lamp2 Selenop Slc4a3 Cpeb4 Alkbh3 Acadvl Prkab1 Cycs Rmnd5a Rhot1 Decr1 Csrp1 Serp1 Msl3 Smim7 Herpud1 Pdcd6 Pdk2 Nt5e
Eln Phb2 Ppfibp1 Sult1a1 Ldb3 Abi1 Klf9 Xdh Golga7 Wdr13 Hprt1

Down-regulated or lower (289):
Pmvk Mrps24 Rps20 Thap4 Mef2a Rtn1 Akt1 Plxnd1 Ppp1r14c Gja1 Stmn1 Col4a5 Lmod2 Slc4a1ap G0s2 Rpl29 Btg2 Cfl1 Slpi Mag Tmem11 Coa5 Hnrnpm Ndufv2 Arid2
Dlc1 Coq7 Rps3a Ndufb7 Txn1 Psme1 Pcbp1 Daam1 Lamtor3 Mrps25 Ppp1ca Pacsin2 Schip1 Tpm1 Hadhb Prpf6 Dsp Cops9 Lix1l Wdr1 Pyroxd2 Psmb10 Acta2 Tpd52l2 S100a16
Pxdn Cd74 Pfdn1 Slc38a2 Chst10 Apln Dram2 Sdhd Poglut3 Pkp2 Fblim1 Nfib Smpd1 Rpl32 Adamts1 Unc119 Sgcb LOC120102456 Ehd4 Etfb Cox7a2l Isg20l1 Clic5 Rbpms2 Nnt
Nid2 Col5a3 Fabp4 Ugp2 Ndufs7 Nlgn2 Rbm22 Dynll1 Hypk Hmgn1 Hrc Gpc1 Med1 Atp5f1a Cav1 Tppp3 Rpl35a Commd9 Cep85 Wbp2 Lrrc4b Psmd4 Nme2 Hhatl Rbpms
Dnajc8 Bsg Ndufb11 Actn2 Igfbp5 Mrps28 Lgals3bp Hopx Kcnk3 Col6a1 Rarres2 Alpk3 Perp Mrps5 Sert1 Fam162a Rps11 Irx4 Rsrc2 Gipc2 Cavin2 Luc7l2 Fmc1 Tagln2 Tnni3
Atp5mc3 Hspb3 Higd2a Mmp15 Cox5a Mrps9 Araf Tns1 Arhgap21 Smad5 Stard7 Kmt2b Atp5mc1 Ndufb5 Vegfb Arhgef7 Sh3bgr Spink8 Rnpep Ppp1r3c Col6a3 Atf3 Ndufs2 Ndufa3 Rnf10
Lgals1 Rrp7a Alas2 Cox14 Park7 Dnaaf9 Rnase4 Mrpl42 Sparcl1 Guk1 Prp2 Cox8b Pcca Myadm Rrad St3gal6 Kansl3 Xirp1 Cd36 Mrpl53 Adprs Arhgap18 Anapc5 Nap1l4 Retreg1
Casq1 Mybpc3 Pnrc1 Thada Kiaa1191 Ppa1 Hacd1 Atp5mf Smap2 Fbxw5 Tacr1 Trim63 Tmcc2 Myl3 Rnf7 Paqr6 Cpt2 Idh3a Vezf1 C13h1orf115 Tfrc Otud4 Fos Trim35 Serf2
Uqcrh Marcksl1 Rpl6 Mcrip2 LOC100910973 Macrod1 Fh Slc35f5 Vdac3 Copa Ywhah Adora3 Pabir1 Atp6v1f Pacsin3 Banf1 Plec Tln1 Nrep Itgb1bp2 Ldhb Htra3 Uqcc2 Ndufa5 Mtx2
Rhoc Retsat Hcfc1r1 Lamtor2 Tbca Lamtor4 Trappc2l Dus1l Ndufa10l1 Ndufb8 Hccs Prr14 Ldaf1 C20h6orf136 Cox6a2 Tsc22d4 Rtl8a LOC690109 Laptm4b Rangrf Iqsec2 Uqcrc2 Ccl6 Ptcd3 Irf7
Depp1 Popdc2 Sirt5 Cuta Marcks Bmal1 Tcf4 Iars1 Gnb1 Ptpa Cdc5l Ccnt2 Akt2 Dync1li2 Fhl2 Vim Smyd2 Rd3l Nptxr Tmem38a Col4a1 Sdhb Itgbl1 Vps51 Grn
Tmem256 Pecr Plekhf1 Smim3 Bzw2 Arpc1a Kgd4 Atp5f1d Pkdcc Hk1 Fads3 Vegfa Alas1 Prph
